LJP006 HCC515 24H-NVP-TAE684-0.12
Homo sapiens, Enrichr library LINCS L1000 Chem Pert

Set type: genes differentially expressed after treatment with a drug or compound
Resource: https://clue.io/

Up-regulated or higher (35):
- AGR2 (anterior gradient 2, protein disulphide isomerase family member)
- APOD (apolipoprotein D)
- ATP9A (ATPase phospholipid transporting 9A)
- CD9 (CD9 molecule)
- CEACAM6 (CEA cell adhesion molecule 6)
- CHI3L1 (chitinase 3 like 1)
- CLDN3 (claudin 3)
- EDEM1 (ER degradation enhancing alpha-mannosidase like protein 1)
- EHF (ETS homologous factor)
- FN1 (fibronectin 1)
- GALC (galactosylceramidase)
- GPX1 (glutathione peroxidase 1)
- GRB7 (growth factor receptor bound protein 7)
- H2AC6 (H2A clustered histone 6)
- H2BC8 (H2B clustered histone 8)
- HMG20B (high mobility group 20B)
- IGKC (immunoglobulin kappa constant)
- KCNN4 (potassium calcium-activated channel subfamily N member 4)
- KRT81 (keratin 81)
- NFIB (nuclear factor I B)
- NUPR1 (nuclear protein 1, transcriptional regulator)
- PALLD (palladin, cytoskeletal associated protein)
- PCP4 (Purkinje cell protein 4)
- PLCB4 (phospholipase C beta 4)
- PLEKHM1 (pleckstrin homology and RUN domain containing M1)
- RBM47 (RNA binding motif protein 47)
- RPS4Y1 (ribosomal protein S4 Y-linked 1)
- S100P (S100 calcium binding protein P)
- SFRP1 (secreted frizzled related protein 1)
- SPARC (secreted protein acidic and cysteine rich)
- TCN1 (transcobalamin 1)
- TFPI2 (tissue factor pathway inhibitor 2)
- TGM2 (transglutaminase 2)
- TNFSF10 (TNF superfamily member 10)
- TSPAN4 (tetraspanin 4)

Down-regulated or lower (38):
QDPR ANPEP HERC5 YWHAE TFRC IL32 PLAC8 ABCC5 EIF4E GATM FGFR3 GAL ZNF395 AMFR ADRB2 ODC1 PRDX2 DACT1 STK10 FABP5 GLDC BCAT1 CCNF NREP IQGAP2
AK4 TDO2 SSBP2 FST RCAN2 CGA BST2 CYTL1 SERPINE2 FABP7 HAL IGFBP3 CA2
